# GSE146253_0_v_2_stat4_mouse

Organism: Mus musculus (genes given as human orthologs)
Source: Harmonizome dataset RummaGEO Gene Perturbation Signatures
Set type: gene perturbation
Association: gene-gene perturbation associations by differential expression of genes across RNA-seq samples from NCBI GEO
Measurement: gene expression by RNA-seq

cd4+ cells wt th1 strain c57bl/6 spleen wild type vs cd4+ cells ko th0 strain c57bl/6 spleen stat4 / (RummaGEO, )

Increased expression (421):
ABCB1, ACAA2, ACADS, ACSF2, ADAP1, ADARB1, ADD2, ADD3, ADGRG1, ADK, AKAP1, AKR1E2, ALDH2, ALOX5, ALOX5AP, ANK1, ANP32A, ANP32B, ANP32E, APEX1, APPL2, AQP1, ARAP3, ARHGEF11, ARHGEF25,
ARHGEF39, ARL5C, ARRB1, ASAP1, ASS1, ATIC, ATP13A2, ATP1B2, ATP1B3, ATP2A3, ATP5F1A, ATP5IF1, ATP8B4, AVEN, B4GALT5, BAG2, BBC3, BCAT2, BID, BLK, BNIP3, BNIP3L, BSN, BSPRY, BST2,
BTG2, BZW2, C12orf75, C1QBP, CA1, CA2, CABLES1, CAPG, CAPN5, CBX2, CCDC40, CCDC68, CCL1, CCL22, CD101, CD160, CD24, CD244, CD27, CD4, CD55, CD63, CD72, CD74, CD81,
CD8B, CD9, CDC25B, CDC42EP4, CDV3, CERCAM, CFAP20DC, CFDP1, CHST3, CKAP4, CLINT1, CLUH, CMA1, CMPK2, CMTM7, COL18A1, CPA3, CPNE2, CPOX, CRACD, CRAT, CREG1, CRIM1, CRIP1, CSF2RB,
CTLA4, CTSG, CYP11A1, CYP19A1, CYP2S1, DDX1, DDX21, DGKA, DGLUCY, DIPK1A, DNAJC6, DPP4, DRC1, DYRK3, EEF2K, EHMT2, EIF3B, EIF3E, EIF4EBP2, EMILIN2, EML3, EMP3, ENG, EPOR, EPRS1,
EPS8L1, EVL, FADS2, FAM117B, FAM78A, FBL, FCER1A, FCGRT, FER, FLNB, FLT3, FOXP3, FRY, FSCN1, FUT4, FUT8, G6PC3, GAD1, GALNT10, GAR1, GARIN3, GART, GATA2, GATA3, GCLM,
GFI1B, GFOD1, GGT1, GLUD1, GMFG, GNG10, GPATCH4, GPR34, GPR68, GPX1, GRAMD1A, GRK3, GTPBP4, GUCY1A1, GUSB, GYPC, GZMA, GZMH, H1-0, H3-3A, HADH, HEG1, HEMGN, HHEX, HIP1R,
HIPK2, HLA-DMA, HLA-DOA, HLA-DQA1, HMGA1, HMGB1, HMGN5, HNRNPC, HSP90AB1, HSPA2, HSPD1, HSPE1, HSPH1, HVCN1, IARS1, ID3, IDH2, IFI30, IFNGR2, IGF2R, IGSF8, IKZF2, IL17A, IL17F, IL17RB,
IL6R, IMPA2, IMPDH1, IMPDH2, INF2, IQGAP3, IRAG1, ISOC1, ISYNA1, ITGA2B, ITGA4, ITGA7, ITGAE, ITGB7, ITPR1, KCNAB2, KCNN4, KEL, KIF13A, KIF21B, KLF1, KLHL23, KYAT3, LAD1, LAP3,
LGALS1, LGALS9, LGALSL, LIF, LMNA, LMO2, LPCAT4, LPIN1, LRRC32, LRRK2, LSP1, LYL1, LYN, MACF1, MAN2A2, MAPRE2, MARS1, MCM6, MCTP1, MEF2C, METAP2, MINDY1, MMP12, MPO, MRPL45,
MS4A2, MTHFD1L, MTSS1, MXD4, MYO18A, MYO1D, NAPSA, NDRG1, NDUFB10, NEK1, NEK7, NFE2, NIBAN2, NLN, NOC2L, NOL4L, NOP10, NPM1, NPM3, NQO1, NR4A1, NRGN, NRN1, NSG2, NSUN2,
NUCKS1, NUCLEOLIN, NUDC, OAS3, ORC2, OSBPL3, PA2G4, PABPC1, PABPC4, PATZ1, PCK2, PDE3B, PDK1, PDLIM1, PDLIM4, PDRG1, PECR, PENK, PF4, PHGDH, PHTF2, PIEZO1, PIK3CG, PIK3R2, PITRM1,
PKLR, PKN1, PLAGL1, PLEK, PLPPR3, PNO1, POLR2F, POU2F2, PRMT2IP, PSAT1, PSRC1, PTGR3, PTP4A3, PTPN18, PYGL, RAB38, RAB3D, RAB44, RAP1GAP2, RASGRP2, RASSF3, RCSD1, RFFL, RGS10, RNF144A,
RNPEP, RPL14, RPL22, RPL35A, RPL4, RPS15, S100A4, S100A6, S1PR1, SAP30, SCARB1, SCIN, SCPEP1, SDAD1, SEPTIN6, SET, SETX, SGPP1, SIDT1, SLC12A6, SLC14A1, SLC15A2, SLC17A9, SLC18A2, SLC1A5,
SLC2A3, SLC35C1, SLC40A1, SLC7A4, SLC7A8, SLCO3A1, SLCO4A1, SMC4, SPNS2, SPTB, SSBP3, ST6GAL1, ST8SIA4, ST8SIA6, STAP1, SWAP70, SWI5, SYK, SYNE1, TBC1D16, TBC1D4, TBXA2R, TCF7, TDRP, TEC,
TECPR1, TENT5A, TESPA1, TFAP4, TFDP2, TFR2, THBS1, TIAM1, TIMM50, TJP2, TMC6, TMEM164, TMEM181, TNFAIP2, TNFRSF13C, TNFSF11, TNIK, TNS3, TPH1, TPM1, TRAT1, TRIB3, TRIM25, TRIM59, TRMT1,
TSPAN32, TSPAN4, TTLL12, TTLL7, TUBB6, UNC93B1, USP3, VRTN, VWF, WARS1, WDFY3, WDFY4, WDR12, WDR77, WLS, YBX1, YBX3, ZBTB12, ZFPM1, ZNF385A, ZNF608

Study: GSE146253
Link: https://rummageo.com/term-search?q=GSE146253
